# ST6GAL1_Deficiency_GDS3151_608_mouse_Mammary tumors

Organism: Mus musculus (genes given as human orthologs)
Source: Harmonizome dataset GEO Signatures of Differentially Expressed Genes for Gene Perturbations
Set type: gene perturbation
Association: gene-gene associations by differential expression of gene A following perturbation of gene B
Measurement: gene expression by microarray

Increased expression (245):
PKHD1, TSSK6, LOC729800, CHST10, GPR176, NUP35, SLC4A5, HLX, DEFB119, LTK, ATG10, CLCN3, MAN2C1, ADGB, NLRP9, MFAP4, SLC47A1, CFAP52, AATF, HOXA4, GPR101, FLVCR2, KCNJ2, FLI1, CPZ,
PSMA2, TMEM168, MTUS2, SRPX2, IL33R, FAM81B, TRIM24, DRAXIN, LHX8, ELFN2, SEMA4F, GLIPR1L1, SLC22A3, NIP7, FGA, SHROOM2, DDX3X, GP9, PIP4K2A, TMEM91, ROBO2, MMP20, TBC1D31, BCL2L13, RLBP1,
TMEM74, BPIFC, TRIML1, TMEM160, MSC, CYP8B1, BIN1, KLK11, TRPM2, SLITRK5, CD209, HERC6, ZNF414, C1QL3, UBE2E1, PCLAF, KLHL9, ECE2, ZDHHC16, MRPL16, ATP1A4, PTTG1, WDR43, FGF10, HSD17B2,
RADIL, RGS18, HNRNPH1, SCN4B, CHST7, CCR7, ADAMTS20, MYO1A, SOAT2, P2RX7, SLC2A6, ELK3, IL21, CALHM5, CUL3, HSPA12B, SPMIP9, FUT7, STK24, ACTR8, MMEL1, C1QL2, SULT6B1, CD2, GRK6,
BTK, FLRT1, SERPINB1, GRAMD4, LCMT2, AURKAIP1, TMPRSS11A, VWC2L, ATG4C, NRSN1, LEPROT, BBC3, TPM3, NSFL1C, DNAAF6, CYP19A1, GGA3, FBXW2, ASB9, INTS12, OLIG3, LOXL1, MAZ, AVIL, ZCCHC9,
EEIG1, RAB19, KIF12, ADGRA2, SPATA3, SIGLEC8, SIRT1, LDOC1, C2CD4C, NHLH2, NEUROG2, MRPS7, ILK, TPO, AICDA, MRPS23, CLIC5, GCA, POLR2M, HSPA1L, SERPINB4, MTMR6, SCG3, CMBL, AP4S1,
TNR, IPO9, S100A13, LHB, ALG11, KRT76, HPX, STRA6, CRK, ITIH1, SLC38A5, MAGEB16, CST11, CRH, MORC3, PAWR, TAS2R4, AOC1, ITIH2, ADAM20, SNCG, POLR2K, TMBIM6, ADAT1, CFTR,
RUSC2, ZNF541, NKX3-2, SLFN13, SOD3, SMIM23, ASPH, ANPEP, FABP5, MFAP1, ACTRT1, TNC, AKR1C4, KRTAP4-8, FTCD, NPFFR2, NPAS4, SCUBE3, KANK1, RBM46, SMARCA4, YWHAE, MRFAP1, CYP2R1, OR13J1,
FEM1B, VMA12, TBXT, SLC38A4, ANGPTL3, QRICH2, MEIOB, LRRC24, SERPINA1, ELMOD1, MPZ, TCN2, RIPPLY2, ZNF879, KRT12, WNT2, NUCB1, OPRD1, IFI30, RNFT2, S100G, BST1, UCP1, MAPK1, OLFML1,
AREG, GDPD2, LRGUK, MAGEE1, PRRX2, PDCD10, BPIFA2, SIX5, ECM2, UNC79, MSGN1, KRT16, VAPB, RNF114, DBR1, HPS6, PPP1R15B, ICA1L, WDR77, GLRA4

Decreased expression (225):
AAMP, ABCB8, ABRAXAS2, ACADM, ACTR2, ADAM2, ADCK5, ADH4, ADPRHL1, AGPAT1, AKAP7, AKR1A1, ALDH3A1, ALKBH7, ANKRD61, AP1S2, ARFIP1, ARHGAP36, ARHGAP5, ARL5B, ASGR1, ASXL1, ATP6V1H, BARD1, BMP4,
CAMKK1, CAMKV, CAND1, CAPRIN1, CATSPER1, CATSPER2, CBLN4, CBR1, CCNB3, CDC42EP4, CEP44, CFL2, CHERP, CHGB, CHIC2, CHORDC1, CHRD, CHRNA2, CLDN15, CNDP1, COL9A2, CORO1A, CRKL, CRTAP, CRYM,
CTXN3, CYP4X1, DIO1, DKC1, DNAH12, DNAJC16, DNAJC5G, DSN1, DTYMK, DUOXA1, EEF1E1, EFR3B, EGR1, ELOVL2, EPHA6, FAIM, FAM221B, FAM227A, FAM47E, FASLG, FNBP1, FOS, FPR1, FRRS1L, FTL,
GBA2, GFER, GHRHR, GHSR, GNAT1, GPATCH11, GRHPR, GSX2, HESX1, HK3, HLA-A, HNRNPR, HS2ST1, HTR2B, HTRA4, IFNGR1, IFT70B, IGSF21, IL13RA2, INHBE, INPP5K, INSYN2B, INTS5, IPPK, ISCU,
ITM2C, KALRN, KANSL1, KAZN, KCNK15, KCNQ1, KIF2B, KLK7, KRTAP1-3, LIAS, LOC100505841, LOC285423, LRRC63, LUZP2, LXN, MAGEA11, MBOAT4, MFSD8, MIF4GD, MPPED2, MRAP2, MYOG, NANOG, NDUFS8, NEB,
NEUROD6, NKX2-1, NLE1, NLRP12, NLRP4, NOP56, NPM1, NR1H4, NUMBL, NUP43, OR10J5, OTOP3, OTX2, PAFAH1B1, PCCB, PDE6B, PDX1, PFKL, PIGP, PIK3AP1, PIM3, PLA2G4F, POMP, POP7, PPM1N,
PRDX1, PRSS45P, PSIP1, PSME1, PTGDS, PXK, QPCTL, RAB20, RASGRP2, RASSF3, RBM15B, RBM3, RBM45, RFC2, RFTN1, RGS13, RNF138, ROMO1, RPA3, RPL7, RPLP0, SAP30L, SCNN1G, SELE, SERPINA9,
SLC16A14, SLC16A3, SLC20A2, SLC39A3, SLC6A20, SNRK, SNRNP70, SOCS4, SPATA2, SPATA25, SPINK1, SRD5A2, SRSF7, SSPN, STARD3, STAT4, STK32A, STX4, SURF2, SVOP, TAF6L, TAL2, TAX1BP3, TCHHL1, TEKT4,
TMEM141, TMEM87A, TMPRSS11D, TMX3, TNFRSF10A, TNFRSF25, TPRG1, TRPV1, TRPV6, TTC9B, UBQLN3, UBXN6, ULBP1, URI1, UROD, USP49, UTP6, VAMP2, VPS35, WDR1, WIPI1, YWHAQ, ZBTB11, ZCCHC17, ZFYVE1

Study: GDS3151
Link: http://www.ncbi.nlm.nih.gov/geo/query/acc.cgi?acc=GDS3151
